# Acifran

Organism: Homo sapiens
Source: Enrichr library Proteomics Drug Atlas 2023
Set type: proteins whose abundance changes after treatment with a compound
Resource: https://www.nature.com/articles/s41587-022-01539-0

Up-regulated or higher (145):
- RND3 (Rho family GTPase 3)
- HSBP1 (heat shock factor binding protein 1)
- MSL3 (MSL complex subunit 3)
- PHF13 (PHD finger protein 13)
- BDP1 (BDP1 general transcription factor IIIB subunit)
- SLC25A44 (solute carrier family 25 member 44)
- CMC2 (C-X9-C motif containing 2)
- SLC6A6 (solute carrier family 6 member 6)
- TMEM184A (transmembrane protein 184A)
- FAM219B (family with sequence similarity 219 member B)
- TXNDC16 (thioredoxin domain containing 16)
- CEP72 (centrosomal protein 72)
- GPBP1L1 (GC-rich promoter binding protein 1 like 1)
- TBC1D32 (TBC1 domain family member 32)
- CREBZF (CREB/ATF bZIP transcription factor)
- ABCB4 (ATP binding cassette subfamily B member 4)
- FAM193B (family with sequence similarity 193 member B)
- NHSL1 (NHS like 1)
- ATP8B2 (ATPase phospholipid transporting 8B2)
- MCRIP2 (MAPK regulated corepressor interacting protein 2)
- CLTA (clathrin light chain A)
- RPGR (retinitis pigmentosa GTPase regulator)
- MAP3K20 (mitogen-activated protein kinase kinase kinase 20)
- ZFPM1 (zinc finger protein, FOG family member 1)
- KIAA0825 (KIAA0825)
- SMIM26 (small integral membrane protein 26)
- NAV2 (neuron navigator 2)
- RNF115 (ring finger protein 115)
- BCO2 (beta-carotene oxygenase 2)
- PPP1R26 (protein phosphatase 1 regulatory subunit 26)
- RTL6 (retrotransposon Gag like 6)
- BTN2A1 (butyrophilin subfamily 2 member A1)
- TMEM39A (transmembrane protein 39A)
- CEP295 (centrosomal protein 295)
- DERPC (DERPC proline and glycine rich nuclear protein)
- ALOXE3 (arachidonate epidermal lipoxygenase 3)
- PRELID3B (PRELI domain containing 3B)
- R3HDM2 (R3H domain containing 2)
- EVL (Enah/Vasp-like)
- ST6GALNAC4 (ST6 N-acetylgalactosaminide alpha-2,6-sialyltransferase 4)
- PRIMPOL (primase and DNA directed polymerase)
- ACTBL2 (actin beta like 2)
- PABPC1 (poly(A) binding protein cytoplasmic 1)
- METTL6 (methyltransferase 6, tRNA N3-cytidine)
- GREB1L (GREB1 like retinoic acid receptor coactivator)
- DZIP3 (DAZ interacting zinc finger protein 3)
- MARK4 (microtubule affinity regulating kinase 4)
- CALU (calumenin)
- CNTRL (centriolin)
- EID2 (EP300 interacting inhibitor of differentiation 2)
- PRDM16 (PR/SET domain 16)
- FAM120C (family with sequence similarity 120 member C)
- CCSAP (centriole, cilia and spindle associated protein)
- FARP1 (FERM, ARH/RhoGEF and pleckstrin domain protein 1)
- SPRED2 (sprouty related EVH1 domain containing 2)
- TESC (tescalcin)
- ZNF239 (zinc finger protein 239)
- UTP14C (UTP14C small subunit processome component)
- UGCG (UDP-glucose ceramide glucosyltransferase)
- BPTF (bromodomain PHD finger transcription factor)
- USH2A (usherin)
- FBXL15 (F-box and leucine rich repeat protein 15)
- ARHGEF35 (Rho guanine nucleotide exchange factor 35)
- DES (desmin)
- LINS1 (lines homolog 1)
- EPOP (elongin BC and polycomb repressive complex 2 associated protein)
- PSEN2 (presenilin 2)
- ZC3H6 (zinc finger CCCH-type containing 6)
- TMCC3 (transmembrane and coiled-coil domain family 3)
- TNNC2 (troponin C2, fast skeletal type)
- GSE1 (Gse1 coiled-coil protein)
- SOCS7 (suppressor of cytokine signaling 7)
- METTL9 (methyltransferase 9, His-X-His N1(pi)-histidine)
- MCTP2 (multiple C2 and transmembrane domain containing 2)
- KANK3 (KN motif and ankyrin repeat domains 3)
- RCAN1 (regulator of calcineurin 1)
- OSMR (oncostatin M receptor)
- ALG10B (ALG10 alpha-1,2-glucosyltransferase B)
- ANKH (ANKH inorganic pyrophosphate transport regulator)
- SLC7A1 (solute carrier family 7 member 1)
- SLC45A1 (solute carrier family 45 member 1)
- AREL1 (apoptosis resistant E3 ubiquitin protein ligase 1)
- MSRB2 (methionine sulfoxide reductase B2)
- MED31 (mediator complex subunit 31)
- TMEM177 (transmembrane protein 177)
- ADAM17 (ADAM metallopeptidase domain 17)
- NUDT6 (nudix hydrolase 6)
- SNAPC3 (small nuclear RNA activating complex polypeptide 3)
- NCKAP5L (NCK associated protein 5 like)
- IGF1R (insulin like growth factor 1 receptor)
- ZDHHC2 (zDHHC palmitoyltransferase 2)
- TOX2 (TOX high mobility group box family member 2)
- GM2A (ganglioside GM2 activator)
- HSPA12B (heat shock protein family A (Hsp70) member 12B)
- ERCC6L2 (ERCC excision repair 6 like 2)
- PLEKHG2 (pleckstrin homology and RhoGEF domain containing G2)
- BORCS6 (BLOC-1 related complex subunit 6)
- PRSS12 (serine protease 12)
- ELK4 (ETS transcription factor ELK4)
- KCTD20 (potassium channel tetramerization domain containing 20)
- ITGB8 (integrin subunit beta 8)
- BRWD1 (bromodomain and WD repeat domain containing 1)
- ZNF618 (zinc finger protein 618)
- DPYD (dihydropyrimidine dehydrogenase)
- CACHD1 (cache domain containing 1)
- STARD13 (StAR related lipid transfer domain containing 13)
- MR1 (major histocompatibility complex, class I-related)
- DENND4B (DENN domain containing 4B)
- HIVEP2 (HIVEP zinc finger 2)
- ALDH3B1 (aldehyde dehydrogenase 3 family member B1)
- GLRX5 (glutaredoxin 5)
- RGP1 (RGP1 partner of RAB6A GEF complex)
- ELK3 (ETS transcription factor ELK3)
- UBE2G2 (ubiquitin conjugating enzyme E2 G2)
- ANKRD46 (ankyrin repeat domain 46)
- FBXO33 (F-box protein 33)
- MCOLN3 (mucolipin TRP cation channel 3)
- AGFG2 (ArfGAP with FG repeats 2)
- TMEM64 (transmembrane protein 64)
- TTBK2 (tau tubulin kinase 2)
- TRIM35 (tripartite motif containing 35)
- SLC12A4 (solute carrier family 12 member 4)
- PHF1 (PHD finger protein 1)
- MKX (mohawk homeobox)
- WWOX (WW domain containing oxidoreductase)
- DTD2 (D-aminoacyl-tRNA deacylase 2)
- ATXN7L1 (ataxin 7 like 1)
- MAGEA6 (MAGE family member A6)
- NAA38 (N-alpha-acetyltransferase 38, NatC auxiliary subunit)
- BBS9 (Bardet-Biedl syndrome 9)
- LIN7A (lin-7 cell polarity scaffold A)
- LIPT2 (lipoyl(octanoyl) transferase 2)
- GAB1 (GRB2 associated binding protein 1)
- DYNLT3 (dynein light chain Tctex-type 3)
- SPPL3 (signal peptide peptidase like 3)
- ZNF431 (zinc finger protein 431)
- MON1B (MON1 vesicular trafficking associated B)
- ICOSLG (inducible T cell costimulator ligand)
- ONECUT3 (one cut homeobox 3)
- BOLA1 (bolA family member 1)
- METAP2 (methionyl aminopeptidase 2)
- MOCS1 (molybdenum cofactor synthesis 1)
- UBE3D (ubiquitin protein ligase E3D)
- VRK1 (VRK serine/threonine kinase 1)
- P4HA1 (prolyl 4-hydroxylase subunit alpha 1)

Down-regulated or lower (145):
- ADAP2 (ArfGAP with dual PH domains 2)
- ADGRG6 (adhesion G protein-coupled receptor G6)
- ADPRH (ADP-ribosylarginine hydrolase)
- AGRN (agrin)
- AKNA (AT-hook transcription factor)
- ANKRD13C (ankyrin repeat domain 13C)
- ANXA6 (annexin A6)
- AP5Z1 (adaptor related protein complex 5 subunit zeta 1)
- APOE (apolipoprotein E)
- ATG4A (autophagy related 4A cysteine peptidase)
- ATP8B3 (ATPase phospholipid transporting 8B3)
- B9D1 (B9 domain containing 1)
- BBS10 (Bardet-Biedl syndrome 10)
- BCOR (BCL6 corepressor)
- BOK (BCL2 family apoptosis regulator BOK)
- BTBD7 (BTB domain containing 7)
- CCAR2 (cell cycle and apoptosis regulator 2)
- CCDC110 (coiled-coil domain containing 110)
- CCDC85B (coiled-coil domain containing 85B)
- CCT6B (chaperonin containing TCP1 subunit 6B)
- CDA (cytidine deaminase)
- CDKN1A (cyclin dependent kinase inhibitor 1A)
- CLIC6 (CLIC family member 6)
- CLK2 (CDC like kinase 2)
- CLTCL1 (clathrin heavy chain like 1)
- CNBP (CCHC-type zinc finger nucleic acid binding protein)
- COMTD1 (catechol-O-methyltransferase domain containing 1)
- COX10 (cytochrome c oxidase assembly factor heme A:farnesyltransferase COX10)
- CPLANE1 (ciliogenesis and planar polarity effector complex subunit 1)
- CUBN (cubilin)
- DAP (death associated protein)
- DCAF5 (DDB1 and CUL4 associated factor 5)
- DKK1 (dickkopf Wnt signaling pathway inhibitor 1)
- DPYSL2 (dihydropyrimidinase like 2)
- DUOX1 (dual oxidase 1)
- EIF1AX (eukaryotic translation initiation factor 1A X-linked)
- ERBB4 (erb-b2 receptor tyrosine kinase 4)
- ETAA1 (ETAA1 activator of ATR kinase)
- ETS1 (ETS proto-oncogene 1, transcription factor)
- EWSR1 (EWS RNA binding protein 1)
- EYS (EGF-like photoreceptor maintenance factor)
- F13A1 (coagulation factor XIII A chain)
- FAM241B (family with sequence similarity 241 member B)
- FASTKD1 (FASTK mitochondrial RNA regulator 1)
- FBXL3 (F-box and leucine rich repeat protein 3)
- FBXO31 (F-box protein 31)
- FDXACB1 (ferredoxin-fold anticodon binding domain containing 1)
- FGB (fibrinogen beta chain)
- FN1 (fibronectin 1)
- GALNT5 (polypeptide N-acetylgalactosaminyltransferase 5)
- GEMIN7 (gem nuclear organelle associated protein 7)
- GPATCH2L (G-patch domain containing 2 like)
- HACE1 (HECT domain and ankyrin repeat containing E3 ubiquitin protein ligase 1)
- HBA1 (hemoglobin subunit alpha 1)
- IDUA (alpha-L-iduronidase)
- IFI35 (interferon induced protein 35)
- IFT57 (intraflagellar transport 57)
- JPT1 (Jupiter microtubule associated homolog 1)
- KCTD21 (potassium channel tetramerization domain containing 21)
- KCTD5 (potassium channel tetramerization domain containing 5)
- KDELR2 (KDEL endoplasmic reticulum protein retention receptor 2)
- KDM4D (lysine demethylase 4D)
- KIAA1586 (KIAA1586)
- KMT2B (lysine methyltransferase 2B)
- LAMA1 (laminin subunit alpha 1)
- LAMA5 (laminin subunit alpha 5)
- LANCL3 (LanC like family member 3)
- LCORL (ligand dependent nuclear receptor corepressor like)
- LINGO1 (leucine rich repeat and Ig domain containing 1)
- LYPD3 (LY6/PLAUR domain containing 3)
- MED28 (mediator complex subunit 28)
- MEX3A (mex-3 RNA binding family member A)
- MICB (MHC class I polypeptide-related sequence B)
- MLLT6 (MLLT6, PHD finger containing)
- MLXIPL (MLX interacting protein like)
- MOSPD3 (motile sperm domain containing 3)
- MSX2 (msh homeobox 2)
- MYNN (myoneurin)
- NAB1 (NGFI-A binding protein 1)
- NAP1L1 (nucleosome assembly protein 1 like 1)
- NOCT (nocturnin)
- NPNT (nephronectin)
- NR1D2 (nuclear receptor subfamily 1 group D member 2)
- NRBP2 (nuclear receptor binding protein 2)
- OGFOD3 (2-oxoglutarate and iron dependent oxygenase domain containing 3)
- OSGIN1 (oxidative stress induced growth inhibitor 1)
- OTC (ornithine transcarbamylase)
- PAG1 (phosphoprotein membrane anchor with glycosphingolipid microdomains 1)
- PALM3 (paralemmin 3)
- PAQR7 (progestin and adipoQ receptor family member 7)
- PLA2G4A (phospholipase A2 group IVA)
- PMS2 (PMS1 homolog 2, mismatch repair system component)
- POLR2K (RNA polymerase II, I and III subunit K)
- PPARD (peroxisome proliferator activated receptor delta)
- PRXL2C (peroxiredoxin like 2C)
- PTGS1 (prostaglandin-endoperoxide synthase 1)
- PTMA (prothymosin alpha)
- R3HDM4 (R3H domain containing 4)
- RAB30 (RAB30, member RAS oncogene family)
- RAP1B (RAP1B, member of RAS oncogene family)
- RNF13 (ring finger protein 13)
- RNF19A (ring finger protein 19A, RBR E3 ubiquitin protein ligase)
- RP9 (RP9 pre-mRNA splicing factor)
- RTL8C (retrotransposon Gag like 8C)
- S100A14 (S100 calcium binding protein A14)
- SEMA4C (semaphorin 4C)
- SEMA4G (semaphorin 4G)
- SERPINI1 (serpin family I member 1)
- SGSM1 (small G protein signaling modulator 1)
- SH3RF2 (SH3 domain containing ring finger 2)
- SIGMAR1 (sigma receptor chaperone 1)
- SIVA1 (SIVA1 apoptosis inducing factor)
- SLC29A1 (solute carrier family 29 member 1 (Augustine blood group))
- SLC3A2 (solute carrier family 3 member 2)
- SLC49A4 (solute carrier family 49 member 4)
- SLC4A3 (solute carrier family 4 member 3)
- SLC5A3 (solute carrier family 5 member 3)
- SMO (smoothened, frizzled class receptor)
- SNED1 (sushi, nidogen and EGF like domains 1)
- SOX12 (SRY-box transcription factor 12)
- SRD5A3 (steroid 5 alpha-reductase 3)
- STARD3 (StAR related lipid transfer domain containing 3)
- SUPT4H1 (SPT4 homolog, DSIF elongation factor subunit)
- TBC1D16 (TBC1 domain family member 16)
- TCF7L2 (transcription factor 7 like 2)
- THAP9 (THAP domain containing 9)
- TIMM8A (translocase of inner mitochondrial membrane 8A)
- TIMP3 (TIMP metallopeptidase inhibitor 3)
- TNFSF9 (TNF superfamily member 9)
- TNIP2 (TNFAIP3 interacting protein 2)
- TRMO (tRNA methyltransferase O)
- TRPM7 (transient receptor potential cation channel subfamily M member 7)
- TSKU (tsukushi, small leucine rich proteoglycan)
- TTLL4 (tubulin tyrosine ligase like 4)
- USP19 (ubiquitin specific peptidase 19)
- WNT10B (Wnt family member 10B)
- XIRP1 (xin actin binding repeat containing 1)
- YPEL5 (yippee like 5)
- ZBTB5 (zinc finger and BTB domain containing 5)
- ZFPL1 (zinc finger protein like 1)
- ZNF169 (zinc finger protein 169)
- ZNF174 (zinc finger protein 174)
- ZNF263 (zinc finger protein 263)
- ZNF302 (zinc finger protein 302)
- ZNF692 (zinc finger protein 692)
